Gene set: CA-48-SW47_10uM
Species: Homo sapiens
Database: Harmonizome dataset NIBR DRUG-seq U2OS MoA Box Gene Expression Profiles
Description: Dose=10uM, Histamine H3 Receptor Inverse Agonists;Histamine H3 Receptor Antagonists targeting HRH3 (Novartis, 5450)
Link: https://pubchem.ncbi.nlm.nih.gov/compound/5450
Set type: drug perturbation
Association: gene-drug perturbation associations by differential expression of gene following drug perturbation
Measurement: gene expression by RNA-seq

Increased expression (25):
- PPDPF (pancreatic progenitor cell differentiation and proliferation factor)
- RPL32 (ribosomal protein L32)
- SEC61A1 (SEC61 translocon subunit alpha 1)
- SNRPD2 (small nuclear ribonucleoprotein D2 polypeptide)
- MYL6 (myosin light chain 6)
- ELAC2 (elaC ribonuclease Z 2)
- ECE1 (endothelin converting enzyme 1)
- MAP7D1 (MAP7 domain containing 1)
- AMDHD2 (amidohydrolase domain containing 2)
- LYSMD2 (LysM domain containing 2)
- COL4A2 (collagen type IV alpha 2 chain)
- EIF5AL1 (eukaryotic translation initiation factor 5A like 1)
- CHTF18 (chromosome transmission fidelity factor 18)
- ZYX (zyxin)
- TMCO4 (transmembrane and coiled-coil domains 4)
- KRT17 (keratin 17)
- TUBB3 (tubulin beta 3 class III)
- SAP30BP (SAP30 binding protein)
- EEF1A2 (eukaryotic translation elongation factor 1 alpha 2)
- NSMF (NMDA receptor synaptonuclear signaling and neuronal migration factor)
- RRP1B (ribosomal RNA processing 1B)
- PELI2 (pellino E3 ubiquitin protein ligase family member 2)
- DEPDC7 (DEP domain containing 7)
- SURF1 (SURF1 cytochrome c oxidase assembly factor)
- PPAN-P2RY11 (PPAN-P2RY11 readthrough)

Decreased expression (301):
MFAP1, CYSTM1, ERO1A, RPUSD2, ACTR10, GTF2B, SS18, COX7A2, IRGQ, MAPKAPK5, GFM2, SOD1, RPL9, MATR3, FBXO5, TUBA1C, ILDR2, MXRA7, HNRNPC, ZNF664, MACF1, EIF3E, TUBA1B, ENC1, RCCD1,
IFNGR2, BFAR, UBASH3B, NQO2, TMEM263, METTL4, NUP85, PSMA5, MTHFD2, APOBEC3B, ADSL, PYGL, PIP4K2C, RPL14, RBBP4, RIMKLB, NDEL1, RPS8, TMEM186, EIF1B, SUPT7L, UQCRC2, MUC12, RPL34, DROSHA,
PTS, PPOX, PRDX5, CDK7, RPE, ATP5PB, MRPS17, MAST2, GGH, FOXJ2, SLC25A5, SNX2, RAN, TXNDC17, ATP5PO, SKIL, COX14, DGUOK, RPS10, USP42, UBXN2B, UQCRQ, XRCC5, VANGL1, SH3BGRL,
LZIC, PROCR, PDCD2, SMIM12, UHMK1, PSMB5, ATP5IF1, PSMB4, RPS23, CCNA2, LRP8, RPL7A, GNG12, TMSB15B, RPS27A, RPS4X, CNPPD1, WDR26, UBE2K, SPACA6, TOMM7, MON1B, TPT1, PSMB1, CSTF3,
CORT, EIF2B2, ARLN, MRPL47, USP40, RACK1, ANKRD10, STOML2, AIMP2, CALM2, POLE2, BEX2, GCDH, ADAM10, AGO3, PAGE2B, MRPL15, NBPF15, C8orf88, TUG1, SNRPD3, IST1, PNO1, PSMA1, NASP,
NDUFB2, RPL26L1, QSER1, RPS13, PCCB, RSU1, NUDT11, USP4, CTNNAL1, RPS15A, PPP2R2A, CEP85, NUDT6, ACACA, VIM, RNF7, ITCH, MKRN1, USP46, NMD3, KDELR3, EDIL3, NDUFAF6, SNAPC5, DDX5,
PAM16, FANCI, C4orf46, WAC, CCT5, DPP8, ARF4, TSG101, COMMD6, EIF3D, CD164, PCLAF, YWHAQ, CLPTM1L, KPNA2, NIT2, RUNX2, SIVA1, HSP90AB1, POLR2G, CLPX, DYNLL1, RPL12, HYLS1, GDE1,
PPIA, ZNF268, KIF17, MAN2C1, NME1-NME2, UBE2G1, RRAD, CAMKK2, KRT10, CAPZA1, WASHC5, TDP1, RPL6, ENOPH1, SPCS3, COX5A, ZNF530, NOD1, SCAF11, MAGEC1, PSMA3, E2F7, SAMD8, CATSPER1, SUPT4H1,
ARPP19, RNGTT, VPS54, CTC1, SPAST, GUF1, RBX1, TMEM14C, MRPS6, ZRANB1, KCMF1, ARL6IP6, STYX, CCT4, HMGN1, SELENOF, MPC1, PEX19, SF3B5, KDM3A, RPS17, TMPO, C1orf216, UQCR10, FSTL1,
PTBP3, IQSEC2, EIF2B3, CENPS-CORT, GLOD4, TFAM, SUB1, ZBED4, HIKESHI, MFSD2A, S100A10, TIGD1, TBC1D2, IFT52, MRPL51, ARMC1, TPD52, RYBP, ACOT9, SNPH, CCT6A, PHYKPL, AIG1, RPS7, SNX3,
SRD5A1, RCAN1, CHCHD2, STAMBP, NKAPD1, SNRPB2, RPL23, PPT1, PKIB, IREB2, PLGRKT, QRICH1, ZDHHC6, JAGN1, ATP5PF, LARP4, CCDC77, CEP55, CCT2, CYCS, CEP192, STMN1, HSD17B14, ASCC1, TUBB2A,
TK2, ZNF704, MRTFB, FLRT2, SRSF6, ZHX1, MRPS23, COXFA4, NDUFB1, SNX24, PCNA, EXOSC8, AFTPH, KLHDC8B, ASCC3, DEK, TBC1D13, ZNF695, C11orf71, GJA1, CHMP2B, NDUFS6, ANXA2, CENPW, TMEM60,
ITGB3BP
